MAP3K2
Homo sapiens, Enrichr library LINCS L1000 CRISPR KO Consensus Sigs

Set type: genes differentially expressed after knockdown, knockout, mutation or overexpression of the named gene
Resource: https://maayanlab.cloud/sigcom-lincs/#/Download

Up-regulated or higher (249):
KLK6 HSPA1A PIM1 HSPA2 INSR MVP ETS2 NPEPL1 SLC43A3 ASS1 PHF10 DDX21 STXBP2 ARHGAP29 GULP1 F2RL1 PDZK1 SFRP4 RCN3 TENT5A CD36 MYO6 TMC6 MGAT4B SERPINA5
LIMCH1 THBS1 SCGB2A2 HOXB6 ADIPOQ ASRGL1 FBXO2 PSMA7 CHST1 EIF5A IRS2 RPS27L TST ESR1 FABP4 RGS5 PLIN2 TAGLN CCND1 CLC AGTR1 BAG1 TUBB4B FN1 SCGB1D2
ALDH1A1 TCN1 AK1 BHLHE41 KLC1 CHAC1 EDF1 REC8 SEMA3B HNRNPAB SERF2 PILRB OXA1L PSAT1 EFNA1 COL14A1 FIS1 GLOD4 MECOM CXADR SCUBE2 FAM50A LAMA2 KLF6 MCM7
CD93 CST6 KDSR AMDHD2 MYH10 RASSF2 MYL9 PXDN PDGFRL DCN ZFAND5 PYCARD STK10 DDAH2 SLC7A11 ACKR3 MXRA5 GPX4 CTSG WDR7 SPON1 ILK CASP10 DOCK9 PNN
CES3 IFITM2 CALML5 RRAGA PERP GNAS MISP DSP LGALS4 BMP4 GOLGA8H AHNAK2 CILP CYBA CEMIP2 NR4A2 PIP PTGIS CXCL14 LRRFIP1 MAFG MTUS1 COL3A1 MAP7 TNIP1
KLK5 TMEM204 AEBP1 GRP FILIP1L EPCAM MYH11 CYB5R2 ECM1 NID2 MGLL COMP CRIP1 MCOLN1 TIMP3 CST1 MYRF MMP10 SCD5 MFAP5 SERPINB5 IFI27 AOC3 THBS4 ATF3
TCP1 SPON2 MUC2 STX3 TM4SF4 ADGRF5 ANXA3 GAS1 CRK CLIC5 TCIM SPINK1 SCGB2A1 TMEM176B ABLIM1 PRG2 SLPI ENPP1 THBS2 PSMD4 KLK10 TXNL1 RNASE1 MBP FBLN2
MSLN TFDP1 KLK7 ISG15 OPHN1 RGCC PLIN1 ANKRD11 ADGRG6 AREG CLEC3B EVA1B SST LYPD1 SLC75A1 HEBP2 KLHDC2 RBP4 IFI6 RFTN1 OXTR EEF1A2 AKAP12 GAPDH SERPING1
CUL4A PLAAT3 AZGP1 PLPP2 ECM2 GNAI1 TPPP3 C3 POLR2L ZNF423 ADH1B TMEM47 MFAP4 NNMT SOX17 CLU ELOVL5 INHBB FLII CYB5A DYNC1H1 CFH MSX1 FBLN5 NVL
SLIT2 RRAD TGFB3 EIF3A ASPN TALDO1 COL18A1 IER5 PON3 CCNA1 L1CAM PALMD GAS6 MFAP2 SLC39A8 CCN2 KRT23 BAG6 GAB2 LUM DEFA4 LRRC15 ABCA8 MAST4

Down-regulated or lower (246):
MAL MIOS PDGFC CADM1 RASGRP1 PLOD2 PAK1IP1 TSPAN5 METAP1 PPP1R3C KAT2B SLC15A2 DLK1 CD2 CLIC2 TBC1D31 COPS7A ZNF239 SSX2IP PFKM CALB1 SFRP1 RUBCNL IKBKE OPA1
LMO4 SSBP2 MTMR2 CORO2B TMEM183A APLP2 ALOX5 CLEC4A SLC4A1 GAP43 NKX3-1 HLA-DQB1 CCL18 KYNU LRP4 VEGFA CSTA ARG2 XPOT PTK2 PKP1 CD9 ZNF226 GPRASP1 IL27RA
SYT1 ALDH1A2 CHN1 ENO2 FGFBP1 S100A9 SMS MLF2 CHST2 STK26 CLEC10A NDUFA5 ALDH7A1 CRYBG1 PLEK2 CYP1B1 CA11 DSE UQCRC2 NMD3 ABI1 CXCL9 ZFP36L1 DLG1 SELENOF
RACGAP1 TSPAN7 XCL1 NPY PHTF2 ATP13A3 CA12 RCBTB2 SOCS1 TMEM158 ID1 ITGAV MXRA7 HMGB2 ARFGAP3 IL2RB FGFR3 PCLO ALG13 EEF1AKMT3 UAP1 KMO PARM1 EFEMP1 CSGALNACT1
ZNF45 NEK7 TCEAL1 XPO7 HS2ST1 STK17A VPS13B SERPINE2 DCP2 DMXL2 CD1E TMEM123 INPP5F NDRG3 EIF4E PENK SORL1 TGFBI ARB2A ALDH6A1 SPRED2 FOXG1 COPS4 ATP8A1 COG7
BASP1 MAGEA3 CD247 PFN2 NDRG1 LGALS3 CD3D PCP4 FUCA1 FSD1 GPM6A LIMA1 MMP9 PGAP3 GLS PAK1 GPR88 TIAM1 PKIA IGFBP5 POU2AF1 PPM1H EFNB3 CXCL13 P2RX5
LRRC40 CDC7 LPAR6 PLCB1 S100A8 P3H2 SPOCK1 GNPTAB ENC1 STAM ACAP2 MAF TFDP2 KRT15 SYNGR3 ANPEP DBF4 ACTR2 KRT6A SMIM7 RSAD1 RIMS3 FGF13 NCOA1 ARPP21
TNC ADAM19 PRPS2 EBAG9 DCK CHI3L2 SIRT3 VCAM1 FAM168A PRKD3 AKAP8 HIC2 LOXL2 PPM1B KRT5 TMEM106B PLEKHF2 ATP2B1 SPATS2 STK38L COCH SYNE1 MS4A1 DPYD CCL5
PYROXD1 ANO3 IRF2 PRKCA PFKP PRAME PLS3 ALOX15B ZNF468 ADARB1 SMAD1 RCN1 BLNK SNX10 GLUL TWF1 APOBEC3G RRAS2 CD27 GSAP PDE8B DMXL1 AMD1 MSMO1 KRT13
SLC35A3 CTSB ZNF91 SCN3A TIMM22 WIF1 ITPR1 PKM FKBP1A DMD SUSD4 RAD23B SGMS1 MYBL1 FXYD3 PRF1 PEG10 SDHD NIPSNAP2 IL2RG ATP6V1D
